Organism: Mus musculus
Source: Enrichr library RNAseq Automatic GEO Signatures Mouse
Set type: genes differentially expressed between conditions of a GEO RNA-seq study

Up-regulated or higher (250):
Tk2, Nae1, Tbc1d8, Gprasp2, Angel2, Eno2, Sult1a1, Cldn8, Zfp821, Fam133b, Ikzf4, Tead3, Pax8, Fbxl3, Txnip, Hexd, Fzd5, Izumo4, Sdr16c6, Apod, Itga2b, Mturn, Serpina3j, Wdr45, Kcns3,
Snx21, Ptov1, Kcnd3, Chkb, Lrp3, Cul1, Fmo2, Perp, Slc30a4, Faah, H1f2, Gsta4, Id4, Tob2, Galnt15, Grp, Prdx6, Gpx3, Arhgap44, Nkd1, Vps11, Ern1, Plag1, Cpne4, Tox3,
Tmem65, Ubxn6, Rnd2, Col4a3, Arrdc1, Paox, Slc6a8, Osbpl1a, Slc27a1, Wdr91, Pcif1, Mc4r, Hic2, Stxbp3, Nampt, Rassf7, Xpa, Pex11a, Rab11fip2, Irs3, Prex2, Ptk2b, Tacstd2, Hdac4, Snph,
Leng9, Ttc36, Dedd2, Drc8, Hp, Epop, Dennd11, Khk, Hspa1a, Pdlim2, Gfod1, Adprm, Jmy, Zfp653, Cry2, Inpp5k, Spmip4, Arhgap28, Dpep1, Rasef, Prodh, Tef, Bbs2, Tcea2, Aldh6a1,
Pgs1, Zcchc18, Lvrn, Klf15, Lmtk2, Has3, Tspan33, Cbx7, Ccdc136, Srebf1, Arap2, Inmt, Zfp639, Rsbn1, Frat1, Zfp2, AI837181, Cbarp, Zc3h6, Fam98c, Bnip3, Nek5, Bcl2l11, Klc3, Abhd14b,
Mecp2, Scn5a, Nsun7, Sec31b, Pnoc, Baiap2, Pdyn, Timp4, Gnmt, Sft2d2, Apoe, Cry1, Trpv6, Ctdsp2, Tnn, Kdm4b, Slc25a33, Ypel3, Tmem41a, Pheta1, Pou6f1, Adra1a, Mylip, Gigyf1, Lao1,
Adck5, Scg5, Hoxb3, Lgals4, Epb41l5, Smad9, Lrrn4, Cyp4b1, Slc25a47, Clic3, Klhl29, S100a9, Asb9, Glb1l2, Prmt8, Bend7, Tex11, Gramd2a, Bcl7a, Mxi1, D930048N14Rik, Mettl27, Pcmtd2, Sp4, Zmym5,
Ogfrl1, Asl, Phf1, Grik5, Maf1, Zfp85, Hook2, Mlph, Zbtb42, Erbb3, Pink1, Arhgef37, Klf9, Svopl, Ccdc74a, Smim1, Herc3, Ddb2, Syt15, Cyp4v3, Id2, Chchd7, Trpm4, Sirt1, Sostdc1,
Pnrc1, Phf7, Mob2, Selenbp1, Hspa1b, Axin1, Ptch1, S100a5, Pnp2, Tbc1d17, Coq8a, Glul, Pisd, Cdkn1c, Etfbkmt, Mapk1ip1, D630039A03Rik, Zfp972, Cyp2d22, G430095P16Rik, Kcnh3, Txnrd3, Rcor3, Rorc, Crebrf,
Flcn, Porcn, Slc25a29, Irs2, Pip4p1, Mllt6, Ptprn, Cth, Qtman, Borcs6, Tuba8, Plekhm2, Cirbp, Apbb1, Tmem243, Cbs, Mtmr14, Sftpb, Trim36, Foxa1, Ankfn1, Abtb1, Kcna2, Las1l, Penk

Down-regulated or lower (250):
Nek2, Mcm5, St6gal1, Emilin1, Paqr4, Knstrn, Il2rg, Frmd4a, Plau, Aurka, Nos3, Stat1, Fscn1, Fignl1, Adamts2, Ggt1, Matn2, Gpx7, Cks2, Gpr68, Rad51ap1, Racgap1, Spag5, Cdca2, Tspan18,
Kif11, Septin11, Cd248, Lmnb1, Pclaf, Kif18b, Olfml2a, BC030867, Tspan1, Ldb2, Slc16a2, Col16a1, Emp1, Ddah1, Sdc3, Plaur, Cenpf, Aqp1, Anxa9, Flt4, Bak1, Zeb1, Anln, Ncapd2, Zfp781b,
Crlf1, Nuf2, Thy1, Knl1, Dkk2, Nrep, G2e3, Loxl2, Cit, Pemt, Neil3, Prex1, Cadm3, Top2a, Slc7a7, Syt17, Tmem45a, Pecam1, Smc2, Prss23, Mis18bp1, H2-DMa, Neurl1b, Sparc, Dpysl3,
Nes, Hexa, Prr11, Ect2, Pxdn, Cenpk, Gpr37, Cdh13, H2-Ab1, Kifc1, Rbp1, Epb41l2, Nrp2, Ttk, Adamtsl2, Ccna2, Pif1, Sod3, Ccnf, Thbd, Lrrc32, Adm2, Ndc80, Kif4, Hacd4,
Adgre5, Atad2, Itpripl2, Wnt2, Cpn1, Kpna2, Parvb, Tspan5, Polq, Nid2, Lama4, Cdca8, Palmd, Kif14, Fstl1, Parm1, Mad2l1, Dlgap5, Cip2a, Sgo2a, Tesc, Trp53inp2, Rcn3, Pmepa1, Ccdc80,
Fxyd4, Arhgdib, Mcm3, GM15440, Lox, St8sia2, H2-Aa, Ccnb1, Nusap1, Pltp, Hspa12b, Htra3, Cthrc1, Igfbp7, Col5a2, Ncapg, C1qtnf6, Hmmr, Cenpa, Bub1, Bace2, Fcrl2, Ckb, Cald1, Pcolce,
Pimreg, Col5a3, Galnt16, Adamts8, Sack1d, Fam81a, Stmn2, Serpinb1a, Col6a3, Phf19, Aurkb, Slc27a3, Prc1, Cdh5, Trim59, Igfn1, Cdk1, Kif23, Col4a2, Colgalt2, Espl1, Kntc1, Kif2c, Cotl1, Thbs2,
Gen1, Itga5, Gimap4, Melk, Nsl1, Nsg1, Ltbp4, Ckap2, Kif20b, Troap, Stmn1, Tpx2, Cdc20, Tacc3, Adgra2, Mki67, Cdh11, Ripk3, P2rx7, Stil, Birc5, Acot11, Kif22, Efemp2, Prrx1,
Slc5a9, Itga1, Ska1, Col3a1, Ska2, Lmcd1, Gng2, Arhgef39, Foxm1, Lamc1, Col15a1, Col1a2, Adam12, Iqgap3, Cenpe, Shcbp1, Depdc1a, Aspm, Kif20a, Mtfr2, Lgals1, Cep55, Kif15, LHFP, Sgo1,
Haspin, Col8a1, P3h3, Ccnd1, Sema3c, Cdh16, Tmem150c, Lad1, Tspan9, Cd34, Gtse1, Sema4d, Col18a1, Fads3, Olfml2b, Col4a1, Mrc2, Ccnb2, Serpinh1, Ramp3, E2f1, Smc4, Clec11a, Lum, Cacna2d2

Gene list: Glis3 Indispensable Tsh Tshr-Dependent GSE103297 1
Study: GSE103297
